Set: CPC019 A375 6H-BRD-K68007270-10.0
Species: Homo sapiens
Database: Enrichr library LINCS L1000 Chem Pert
Set type: genes differentially expressed after treatment with a drug or compound
Resource: https://clue.io/

Up-regulated or higher (76):
AAK1, ABHD6, ABI2, ACHE, AFF1, AKAP13, AKR7A3, ALDH7A1, ALG12, ALG8, ANAPC5, ANGPT2, AP2S1, APOF, APOOL, ARID4B, ATN1, ATXN10, BCL6, BRD3OS, C5, CACNA1G, CALHM2, CALM1, CCDC144A,
CCND2, CD8B, CDH3, CENPN, CHCHD7, CNDP2, CPNE6, CRB1, CTSE, CWH43, DBP, DNAH3, DNTTIP2, DTL, DTNA, EIF1AX, EIF4B, FBXO11, FUBP1, GAPDH, GGCX, HAVCR1, HMBS, HTR5A, IFI44L,
IGHM, IL13RA1, INO80B, IPO9, JMJD7, KAT7, KBTBD11, MAP3K7, MARS1, NFIB, NPRL3, NR0B1, NR0B2, OLFM1, OLFML2B, OSBPL7, PPP1R14B, PRY, PSORS1C2, PYGL, RASA1, SOS2, TAFAZZIN, TM4SF1, ZNF10,
ZNF148

Down-regulated or lower (17):
AGK, ASAP3, ASGR1, CASP1, CRHR1, DDX23, DNAJC15, FBN1, HPCAL4, LYRM1, NIPSNAP1, OXA1L, PPP1R17, RAB4A, SLC2A6, TCF12, TUBB6
